# K562 COSTUNOLIDE 1ΜM 24H

Organism: Homo sapiens
Source: Enrichr library Sciplex Drug Perturbation Signatures 2025
Set type: genes differentially expressed after treatment with a drug or compound
Resource: https://jaspar.elixir.no/

Up-regulated or higher (499):
ABCC1, ABHD18, ACYP2, ADAMTS14, ADAMTS6, ADAMTSL4, ADD2, ADGRE2, AFF1, AFF4, AK8, AMMECR1, ANK1, ANKFY1, ANKMY2, ANKRD17, ANKRD26, ANP32B, AP2A1, AP2S1, ARFIP1, ARHGAP18, ARHGAP6, ARID1A, ARID1B,
ARMC10, ARRDC3, ASCC3, ASF1B, ATAD2, ATAD3B, ATG5, ATG7, ATP11B, ATP2B4, ATP5MC3, ATP6V0B, ATP6V0D1, ATXN2, BAHD1, BBS4, BCR, BET1L, BMAL2, BMP2K, BOD1L1, BRCA1, BRD4, BSDC1, BSG,
BTAF1, BTF3L4, BUB1B, CALM2, CAMTA1, CAP1, CAPN2, CARM1, CASP2, CBX5, CCDC12, CCDC88A, CCNT2, CCT6A, CD151, CD46, CD63, CDC123, CDC14A, CDC25C, CDC42SE2, CDC73, CDK1, CDK5RAP2, CDK6,
CDKL1, CDYL, CENPF, CENPP, CEP170, CEP250, CEP350, CEP57L1, CEP76, CEP83, CIAO2A, CIZ1, CLIP1, CMIP, CNKSR3, CNOT4, CNST, COA1, COG5, COG7, COG8, COPG2, CORO1C, COX5A, COX6B1,
COX8A, CPEB1, CPED1, CPQ, CR1L, CREB3L2, CRPPA, CSDE1, CSNK1G1, CSTF3, CTDSPL, CTSC, CTTN, CUL1, DACH1, DBF4, DDHD2, DDX41, DDX6, DGCR8, DHRS3, DHX9, DIAPH1, DIAPH3, DIDO1,
DLAT, DMD, DMWD, DMXL1, DNA2, DNAJC6, DOCK2, DSG2, DYM, DYRK1A, ECPAS, EFL1, EIF3B, EIF3E, EIF4EBP2, ELOVL5, EP300, EPC2, EPS15, ERC2, EXOC6, EZH1, FAF1, FAF2, FAM114A1,
FAM117A, FAM149B1, FAM222B, FBXL19, FBXO42, FBXW11, FBXW2, FBXW7, FHIT, FLNC, FOXRED1, FUCA2, FUS, G2E3, GABBR1, GABRG3, GATAD2B, GATD1, GLG1, GLYAT, GMEB1, GNAQ, GOLM2, GOSR1, GPC5,
GRB2, GTF2I, GYPE, HADHA, HAUS6, HBA1, HBA2, HBG2, HBS1L, HEATR1, HEPH, HIRA, HMBOX1, HNRNPR, HSD17B11, HSPA4, HSPB1, HSPD1, IMMT, INPP5B, IQCK, IQGAP2, ITGAV, KANTR, KCNQ5,
KDELR2, KDM5C, KIAA1191, KIAA1328, KIAA1958, KIF18B, KIF2A, KIF5B, KLF16, KMT2D, KMT5B, KPNB1, LARP4B, LDB2, LIMK1, LMNB1, LRPPRC, LTAP1, LTBP1, MACC1, MACROH2A1, MAML2, MAP4K3, MAPKAPK3, MARCHF1,
MARCHF6, MARCHF7, MARK3, MCM3AP, MCUR1, MGA, MGAT5, MICAL2, MICU1, MIDEAS, MKRN3, MND1, MORF4L1, MRPL41, MRPS34, MTF2, MTMR9, MYB, MYH9, MYL12A, MYO9A, MZT2A, N4BP2, NBAS, NCBP3,
NEMF, NFATC2IP, NFE2L2, NIPBL, NKTR, NMU, NPR2, NR2F2, NSUN6, NUB1, NUDT4, NUDT5, NUP153, NUP42, NUP54, NUP62, NVL, ODR4, ORAI2, OSBPL6, OSTC, OXSR1, PABPC1, PACS1, PARPBP,
PCDH9, PCM1, PCSK6, PDE7A, PDIA5, PGPEP1, PHF14, PHF20, PHF3, PIAS1, PIGL, PLCL1, PNISR, PNPT1, POLE2, POU2F1, PPA1, PPIG, PPIP5K2, PPP1R12A, PPP1R15B, PPP2R1B, PPP5C, PRAME, PRC1,
PREPL, PRIM2, PRKDC, PRKRIP1, PRNP, PRP4K, PRPF38B, PRR16, PRRC2C, PSMA1, PSME1, PTAR1, PTH2R, PTK2B, PTPN12, PUM2, RAB11FIP1, RAB27B, RABGAP1L, RAD23B, RAI14, RAP1A, RBL1, RBM14-RBM4, RBM20,
RBM41, RBPJ, RERE, RFWD3, RHEB, RIC8A, RINT1, RIOK2, RNF121, RNF215, RNF24, RNF26, RNFT2, RO60, RPL23A, RPL26, RPL7L1, RPLP1, RPS13, RPS20, RPS21, RPS23, RPS3, RPS5, RPS9,
RREB1, RRM1, RSL1D1, RUFY2, RUNX1, RUVBL1, SAMD8, SATB2, SCAF11, SCAF8, SCAMP3, SCMH1, SEC11A, SEC22C, SEC31A, SENP6, SENP7, SEPTIN6, SERGEF, SERTAD2, SF3B3, SFMBT2, SGMS1, SH3BP5, SHPRH,
SIL1, SKP1, SLC25A21, SLC25A5, SLC27A2, SLC2A13, SLC43A3, SLC44A5, SLC6A8, SLCO2B1, SMC4, SMG5, SMIM13, SMYD3, SNRNP200, SNRNP70, SNX14, SNX9, SPATS2, SPC25, SPIDR, SPNS1, SPTBN1, SPTLC2, SRGN,
SRPK1, SRPK2, SRRM2, SSBP2, ST3GAL3, ST8SIA6, STK17B, STMN1, STXBP3, SUCO, SUMF1, SWI5, SYCP2L, TAC4, TAF4, TAF8, TANGO2, TANK, TAOK3, TBC1D14, TCERG1, TCF12, TEAD1, TENM1, THOC2,
TIAM2, TIMP1, TMCO1, TMEM161A, TMEM161B, TMEM165, TMEM184C, TOP6BL, TPI1, TPR, TPX2, TRIM14, TRIM33, TRIM44, TRIP4, TRPM7, TTC17, TTF2, TUBD1, TXNRD1, U2SURP, UBA3, UBE2L3, UBE2O, UBE4B,
UBN1, UBP1, UBR4, UBR5, UBXN7, UNC13D, UPF2, URB1, USP34, USP48, USP8, VCL, VDAC3, VIM, VPS13B, VPS26A, VPS37B, VPS41, VTI1A, WASF2, WDHD1, WDPCP, WDR4, WRN, WT1,
XPO1, YWHAE, YWHAQ, ZC3H12C, ZC3H7B, ZCCHC7, ZFC3H1, ZFPM2, ZFYVE28, ZKSCAN1, ZMYM4, ZNF106, ZNF138, ZNF236, ZNF24, ZNF266, ZNF395, ZNF397, ZNF586, ZNF609, ZNF638, ZNF714, ZNF800, ZNF846

Down-regulated or lower (499):
ABCB7, ABHD3, ACO2, ACSM3, ACSS2, ACTG1, ADD3, ADGRB3, ADGRV1, ADIPOR2, ADSS2, AGO2, AGPAT4, AHCYL2, AIG1, AKAP8, AKR1A1, ALDH1A1, ALDH1A2, ALG13, ANAPC1, ANKIB1, ANKRD11, ANKS1A, ANKS6,
ANXA1, ARFGEF1, ARFGEF2, ARHGAP11B, ARIH1, ARL15, ARMC8, ARRB1, ASCC1, ATF7IP2, ATG10, ATP13A3, ATP2A3, ATP5F1B, ATP6V0A2, ATP6V1E1, AUP1, AVL9, B4GALT1, BAZ1B, BAZ2B, BBX, BCAS3, BCL2L1, BICRAL,
BIRC6, BNIP3L, BRAF, BRD1, BRIX1, BTBD7, BTBD9, CANX, CAPN1, CARD8, CBFB, CCDC57, CD2AP, CD44, CD58, CDC5L, CDIN1, CDK12, CDK8, CDKAL1, CEP85, CERS6, CFDP1, CFH, CHCHD3,
CHKA, CHST11, CLASRP, CLINT1, CLIP2, CNOT10, CNOT2, CNOT9, COMT, COP1, COPB1, COPS2, CORO2A, CPSF3, CPSF7, CREBBP, CRKL, CRLF3, CTCF, CTNNB1, CUL4A, CYTH3, DDOST, DEAF1, DENND4A,
DFFA, DGLUCY, DHX29, DLG5, DLK1, DNAAF9, DNAJC1, DNAJC2, DNAJC9, DNM1L, DNMT3B, DNPEP, DOCK8, DPM1, DPP8, DST, EDARADD, EEF1D, EGFL7, EGLN3, EIF3H, ELF2, ELOVL6, ENOSF1, ENPP3,
EPB41, EPB41L2, EPRS1, ERBIN, ESF1, ESYT1, ETFA, ETV1, EXOC5, EZH2, FAM120B, FAM168B, FAM193A, FANCD2, FBXL13, FBXL17, FBXL20, FBXO34, FBXO9, FDFT1, FDPS, FGF13, FLAD1, FNDC3A, FOXK2,
FOXO3, FTO, FUBP3, GALNT1, GALNT11, GALNT2, GAN, GAPVD1, GART, GATA1, GATA3, GATAD1, GDA, GDNF, GGPS1, GIGYF2, GLMN, GLYR1, GMDS, GNAS, GNB1, GNPAT, GPHN, GSTO1, GTF2F2,
GTF2H1, GULP1, H2AC6, HERC4, HIBCH, HLCS, HMGCS1, HMGXB4, HP1BP3, HSDL2, HSP90B1, HSPA5, IARS1, ILRUN, IMMP2L, INO80, INSIG1, INTS3, IQGAP1, JAK1, JMJD1C, KDELR1, KDM1A, KDM3A, KDM5B,
KDM6A, KIAA0232, KIAA0319L, KIF13B, KIF14, KIF1B, KLHDC10, KLHDC4, KMT2C, KNL1, KRT18, LDLR, LETM1, LIN9, LMAN1, LMBR1, LOC112694756, LRBA, LRRC61, LYN, LYRM7, MAD1L1, MAGI3, MAN1A1, MAP4,
MAP4K5, MAPK6, MARCHF3, MATR3, MBD4, MBNL1, MBOAT2, MBOAT7, MED15, MEIS2, MFSD11, MIER1, MIPOL1, MLXIP, MOB1B, MSI2, MTA3, MTHFD1L, MTMR14, MTO1, MUSK, MVD, MYDGF, MYO18B, MYO19,
MYO1D, MYO3B, MZF1, NAA25, NACA, NAV1, NCAPD2, NCOA1, NDUFA10, NEDD4, NFAT5, NIBAN1, NIPA1, NLK, NOL10, NPC1, NPEPPS, NR6A1, NRF1, NSD2, NT5DC3, OCIAD1, OGDH, OLA1, OS9,
OSBPL3, OSBPL9, P2RX1, P4HA1, P4HB, PACSIN2, PAFAH1B1, PAFAH1B2, PAN3, PARD3B, PARK7, PBRM1, PCGF5, PCSK7, PDE8A, PDPK1, PDSS2, PDXK, PDZD2, PGK1, PGRMC2, PHF21A, PHYKPL, PI4KB, PIBF1,
PICALM, PIEZO1, PIGK, PIK3CB, PITPNA, PITRM1, PKM, PLCB1, PLCD1, POFUT4, POGZ, POLR2B, POMP, PPA2, PPFIA1, PPIB, PPM1D, PPM1E, PPM1F, PPM1G, PPP1R9B, PPP2R5E, PPP3CC, PPP6R2, PRDM10,
PRKAR1B, PRKCA, PRMT3, PROS1, PRR14L, PSEN1, PSME4, PTMS, PTPN2, PTPRA, PUM1, PUS7, QSER1, R3HDM2, RAB40C, RAB7A, RAD9A, RARS2, RASSF3, RBBP4, RBFOX2, RBM15, RBM6, RC3H1, RCOR1,
RCSD1, REV3L, RFC2, RHBDD2, RHOT1, RICTOR, RILPL1, RNF138, RNF149, RNF169, RNF217, ROCK2, RORA, RPL11, RPL12, RPL19, RPL29, RPL30, RPLP2, RPRD1A, RPS11, RPS16, RPS19, RPS2, RPS8,
RPTOR, RSBN1L, RSRP1, RTN3, RTN4, SAFB, SAMSN1, SARS2, SBNO2, SCAF4, SCAI, SDHAF3, SEC63, SEPTIN9, SFPQ, SIPA1L1, SLC10A7, SLC1A5, SLC20A2, SLC25A13, SLC25A17, SLC2A1, SLC30A7, SLC30A9, SLC35G2,
SLC38A9, SLC39A14, SLTM, SMC5, SMCHD1, SNRNP40, SNX25, SON, SP3, SPAG9, SPATA17, SRBD1, SREBF2, SRMS, SRSF4, SSBP4, SSH1, SSH2, SSR2, ST3GAL2, ST7L, STAMBP, STAT3, SUPT3H, SYNJ2,
TAF15, TAOK1, TBC1D32, TBL1XR1, TCP1, TELO2, TENT2, TET1, TFDP2, TFPI, TGFB1, TMEM116, TMEM120B, TMEM181, TMEM182, TNIK, TNPO1, TNPO2, TNPO3, TNRC6A, TPCN1, TPM4, TRAK1, TRAPPC8, TRAPPC9,
TRMT10B, TTC21B, TTI1, TUBA1C, TUBB, TXN2, TXNIP, TYW1, TYW1B, UBAC2, UBE2K, UBE2R2, UBE3C, UBR1, UCK2, UGGT2, UQCRH, USP15, USP25, USP32, VDAC2, VIRMA, VPS35L, WAC, WARS1,
WDFY2, WDR33, WIPF2, WSB1, XPO5, XRN2, YES1, YIF1B, YTHDC2, ZBTB20, ZBTB38, ZDHHC14, ZDHHC5, ZFAND3, ZFYVE9, ZMYM5, ZNF121, ZNF124, ZNF212, ZNF367, ZNF518A, ZNF83, ZSCAN5A, ZYG11B
